Organism: Homo sapiens
Source: Enrichr library L1000 Kinase and GPCR Perturbations
Set type: genes differentially expressed after knockdown, knockout, mutation or overexpression of the named gene
Resource: https://clue.io/

Up-regulated or higher (300):
LCOR, RAP1GAP, MYH14, TRIM36, DDIT4, SLC19A4P, KIR2DS2, CACNA1F, HLA-G, P2RX3, HPS6, LRP1B, TNK2, KIAA0753, IRGQ, IKBKB, ZP2, GRIA3, ELF1, PITPNM1, DDR1, DOCK1, STAU1, RANBP17, KCNA1,
ABTB2, KLHL27, TNFAIP1, ID2, MELTF, SCTR, PSMG2, OR1F2P, RAB40A, ACBD3, MYL9, ZNF587, NCOA3, RPS13, YIPF4, HOXC8, FER, MKRN3, BAIAP2, PKD2L2, ULK1, FBXO40, CCL25, ART4, ELL,
NCOR1, NRG1, SCRT1, ANKRD53, GAL3ST1, PPARD, GOLGA3, RNF111, ITGB4, WRNIP1, CAB39, PVR, PTPRB, TSG101, EDA, TTC23, CDK19, BRAF, MSI1, NTSR2, CDHR1, NPBWR2, IDUA, ABCC5, DUSP21,
EML2, GRIK1, SPINK4, ACTR1A, KRT24, F2RL3, DPM1, PNKP, GRIN2B, SIRPA, RPE65, TREH, ARID3A, BFAR, EVPL, ARMC7, PLEKHG3, RPL11, PEX16, RAB6A, TSHZ2, MYOM2, ATP6V1G2, TTLL5, PFKFB4,
ASMTL-AS1, IQCK, LRRTM2, GAB1, OR10C1, GPR39, ZFP64, MC2R, GNAO1, LBX1, BMP3, PPFIA4, EIF3A, KIR2DL1, RFC1, STK25, OSBP, PITX3, GUCY2F, KRT3, SND1-IT1, HNRNPD, HSPA9, MYL12B, DCAF13,
VPS53, SKI, TPRA1, PDE6H, KDM6B, PLP2, SHANK1, CFLAR, CDKN1A, DAXX, TAF4B, SLC6A11, MCPH1, EYA2, MAP1A, PPP2R5B, ELAC2, GJB5, SLC4A7, UPK2, TLR4, CCS, PCDHA2, ABCB7, TRPV4,
KIAA0408, CFAP46, RAD54L, GRM3, ANKRD17, C2CD2L, CCDC93, NLK, B2M, EGLN1, PAPOLB, NUDC, KANK3, LOC100294145, FUT3, AFTPH, DDX24, SEC61G, GOT1, THAP4, APBB1, NCDN, GML, HECTD3, BIN3,
SOX4, AVPR2, PCDHA3, YY2, ADRA1B, OGA, SNX13, GADD45A, KRT36, DPP8, MINDY2, KCNE2, SNRNP70, SLC25A42, ADAMTS7, BLCAP, ARL6IP4, ELK1, GMEB2, TBX3, FARP2, FRMD1, RNF121, DNAJC4, JMJD6,
TICAM1, PSG4, FAM222B, MYCBP, GDF11, CBLB, CEBPD, GNAS, TRAPPC6A, GSC2, VIPR2, LOC51145, YWHAQ, PARD6A, SAFB2, RNF122, CBFA2T2, CLDN3, CALCRL, ANKRD28, OR2B2, TNKS, PPP4C, ATP2B3, MAPKBP1,
LARGE1, NSMF, LATS1, KIR2DL4, ZFP36, GGTLC1, MIR622, SLC25A5, ITGA3, SULT1B1, CHN1, DYRK3, HNF1B, FKBP14, PPP1R37, RXFP3, BFSP2, CACNB2, SYF2, MAP2, RAB23, INTS1, GRIN2D, FURIN, ANKRD26,
RAB11FIP3, COPA, NUDT18, OR7A10, RPL19, AFG2B, KLF5, CCDC30, TJP1, RB1, P2RY1, EPB41L1, GPBP1L1, FOXD3, SNF8, FLNA, STXBP2, GATB, FER1L4, MYO1E, CAMK2B, HOXD12, RPL23AP32, SLITRK2, STAMBP,
PCDHB17P, TACR1, CLPS, MTMR9, CUX1, PURA, TP53BP1, HDAC7, SNX6, PDE7B, TBC1D29P, CHMP1A, PRSS12, ATP8B3, RBMS1, SCN11A, ZNF286A, ADPRH, VAC14, TULP4, LOC220077, STMN4, IFT54, SYNGR4, RHOBTB2

Down-regulated or lower (300):
ABHD3 ADAM30 AKAP4 AKR7A2 ANK2 ANKS1B ANXA7 AP3B1 AP4S1 AP5S1 ARHGAP26 ARHGAP45 ARID4B ARL2 ASPM ATF6 ATP8A2 AURKB AURKC B4GALT7 BAG2 BANP BCAS3 BMP2K BPNT1
BTNL2 C1D C5AR2 CABP2 CCNB1 CCNB2 CD247 CDC20 CDC42EP2 CDC45 CDK5R1 CELA2B CENPI CENPN CENPT CETN3 CFAP70 CHAC1 CHEK1 CIITA CLCN1 CLSTN1 COPS3 COPS4 COX6C
CPEB3 CRACDL CRELD2 CRHR2 CROCCP2 CT62 CTRL CYLC1 CYLC2 DAP3 DCLRE1B DCT DERA DGUOK DHRS7 DSCC1 DUT EEF1E1 EGF ENOPH1 EVX1 EXOSC10 EXOSC2 EXOSC5 FAM114A2
FASLG FBXO41 FCGRT FEZ2 FFAR3 FHL2 FLJ20712 FXR1 GABARAPL3 GET1 GINS3 GINS4 GNAT2 GNPDA1 GRK1 GRWD1 H2AC11 H2AX H4C6 HDGFL3 HIRIP3 HMGN2 HNRNPH1 HPSE2 HSPA4
HUNK HYI IFIT5 IFT88 IL3 ITGAE KANSL2 KATNA1 KCNC2 KDM4D KHDC4 KIAA0509 KIF2A KIF2C KIF4A KLHL28 KLHL35 KLKB1 LAMP5 LAP3 LCN1 LDHB LILRA1 LINC00474 LINC01558
LOC646934 LRRC42 LY6G6D LYRM1 MAP3K14 MARCHF8 MCM2 MCM3 MCM5 MELK METTL1 MIIP MKKS MLEC MLLT10 MOSPD2 MPHOSPH6 MPIG6B MPL MRE11 MRPL9 MRS2 MRTO4 MTR MYCNOS
NAGA NCAPG2 NDUFS6 NFX1 NOL6 NPPB NSUN5P1 NUBP2 NUDT6 NUP188 NUP85 NXF2 P2RY6 PADI4 PAF1 PALS2 PATZ1 PCNA PDC PDX1 PES1 PFDN2 PGK2 PHAF1 PHTF2
PIMREG PIN1 PITPNB PLA2G2E PLAAT1 PLK4 POLR2D PPIA PPP2R3C PPP2R5C PPP6R2 PRDM11 PRKRA PRLH PRPF31 PRRX2 PSME2 PTCD1 PTCH1 PTPRN PTTG1 PTTG3P PUS1 R3HCC1L RAB31
RACGAP1 RAE1 RANBP1 RBM48 RCL1 RCOR1 RECK RHBG RHCG RIC3 RING1 RINT1 RNASEH2B RNF138 RNF186 RPA1 RPL17 RPL18 RPL32 RPLP0 RPN1 RPS12 RPS24 RPS3A RPS6
RUNX1T1 RUNX2 RXYLT1 SAA3P SAMHD1 SCIN SDHB SF3A3 SFMBT1 SGCB SIVA1 SKP1 SLAMF8 SLC11A1 SLC19A1 SLC24A1 SLC30A10 SLC35A1 SLC3A2 SMC1A SMIM2 SNRNP40 SOX30 SPACA1 SPAG7
SPDEF SPECC1L SPOUT1 SRP72 SRPRA SRR SRSF6 SSX7 STK16 SUV39H1 SUV39H2 SYBU SYDE1 SYNCRIP TAS2R9 TBC1D30 TFAM TFIP11 TGFB3 THAP3 THOC5 TIMELESS TLE6 TMEM8B TNP1
TOMM40 TP53TG1 TRIM14 TRMT13 TRMT2A TRPV5 TTPA TUSC3 U2SURP UPF3A USE1 USO1 USP46 UTP3 WRN WSCD2 ZBTB24 ZNF205-AS1 ZNF226 ZNF3 ZNF580 ZNF671 ZNF770 ZNF816 ZW10

Gene set: NPBWR1 knockdown 96h PC3
